Organism: Mus musculus (genes given as human orthologs)
Source: ChEA3 benchmark signatures
Content: genes that go down after a single transcription factor is knocked out, knocked down or overexpressed (GEO study)

Genes (261):
KRT23, DPT, YBX3, COL1A1, CLIC3, AIF1L, SMPD3, ZFAND6, SMPX, SDR42E1, DMKN, SRPK1, NLRP10, TMCC3, SRL, BEX1, YOD1, PCNA, ACTN2, ESYT3, PTGR1, VGLL3, VIM, ITPRID2, FTH1,
ATP5F1D, CDH11, STMN1, TUFT1, COL3A1, SRGN, ATP2A1, TOB1, MYOT, TNNT3, PTMA, MYL1, CALM2, ATP6V1C2, RPLP0, MAPK13, AGTR2, COL5A1, COX7A2, SLC25A4, SDR16C5, HEBP2, FLG, AGPAT5, CASQ1,
GPLD1, MYBPC1, GGH, AP3S1, GPRIN2, H1-0, PGAM2, H19, CMA1, LCE1C, IFITM2, COL5A2, ANXA9, MYL11, GSTA1, SBSN, IVL, KRT1, LGALSL, TMSB4X, HRNR, IL36A, RAB5A, VCP, MYL6,
PCOLCE, IGF2, LCE1B, CNN3, GGCT, PLA2G2F, GRB10, RPS19, ATP1B4, IRF6, ANP32B, SDCBP2, MYH3, FMO2, CDSN, GM2A, MYOZ2, FAM25C, RBBP7, COL6A1, DEK, PXDN, CSRP3, TTN, TNNI2,
KRTDAP, MEG3, CNFN, CNBP, ORM1, SERPINF1, AKAP12, DLK1, GARS1, POF1B, EGFL6, ITM2A, UBC, ACTC1, RARS1, SPARC, NDUFA13, PACSIN2, CFAP57, TWIST2, TCEAL9, CAV1, CTNNBIP1, MYADM, EIF1,
PSMC5, EPS8L1, HAL, NRDC, NEB, CTSL, LAPTM4B, UQCRB, TCEAL7, MEST, FBN1, PSAPL1, UBL3, NT5C3A, LYPD5, POSTN, IFI30, MAP1LC3A, SERPINH1, ASPRV1, KRT80, BLMH, PSMA4, KLK7, H2AZ1,
TNNC1, SERPINB7, PTCH1, IL18, FNTA, CALML3, PEBP1, GNG4, FSTL1, RCN3, KLK5, KPRP, IL36RN, TRPS1, ELOVL1, ADH1A, TAC1, SUSD2, SERPINA12, MKI67, BPIFC, XKRX, KRT77, COL6A3, USP2,
MBOAT2, GRAMD1C, ALOXE3, PRXL2B, CRABP1, EEF1A1, FNDC9, KRT79, THY1, SLCO3A1, CASQ2, DGAT2, MYH8, CCND2, ECM1, OSBPL1A, XIST, PRDM1, COL6A2, TNNC2, GSTA2, KRT78, PMP22, COXFA4, TNNI1,
IFRD1, ENO3, BGN, CD34, ATP5PD, GLRX, TNNT1, LUM, LORICRIN, TREX2, OSER1, RNF11, NEDD4, ATP5MC3, LCE1D, LGALS1, PPIA, ITIH5, SPARCL1, CPA3, TMEM40, SMPD1, CYSRT1, CKM, SLC46A2,
CSNK2B, LPL, EFEMP1, COL1A2, HOPX, PSMD8, SPNS2, PCSK6, COL4A1, SLN, TEX264, CRCT1, TPT1, NKPD1, DAPL1, HSPB1, ACTA1, ALOX12B, RPL23, KLK8, LIPM, CDKN1C, LCE1F, UBA52, UBE2D3,
TMSB10, ITGB1BP2, BTG1, ELMOD1, PPIC, OAZ1, COL4A2, TUBA1B, KRT10, RETREG1, FHL1

Experiment: IRF6 KO MOUSE GSE5800 CREEDSID GENE 153 DOWN
